Organism: Homo sapiens
Source: Harmonizome dataset CMAP Signatures of Differentially Expressed Genes for Small Molecules
Set type: small molecule perturbation
Association: gene-small molecule associations by differential expression of gene following small molecule perturbation
Measurement: gene expression by microarray

Increased expression (99):
- A1CF (APOBEC1 complementation factor)
- ACRV1 (acrosomal vesicle protein 1)
- ACSBG1 (acyl-CoA synthetase bubblegum family member 1)
- ACVR1B (activin A receptor type 1B)
- ADAM8 (ADAM metallopeptidase domain 8)
- AK1 (adenylate kinase 1)
- AKT2 (AKT serine/threonine kinase 2)
- ALOX15B (arachidonate 15-lipoxygenase type B)
- ANK1 (ankyrin 1)
- ATP2B4 (ATPase plasma membrane Ca2+ transporting 4)
- ATP9B (ATPase phospholipid transporting 9B)
- AZGP1 (alpha-2-glycoprotein 1, zinc-binding)
- B3GAT1 (beta-1,3-glucuronyltransferase 1)
- BCL6 (BCL6 transcription repressor)
- BICDL1 (BICD family like cargo adaptor 1)
- BST2 (bone marrow stromal cell antigen 2)
- C22orf46P (chromosome 22 open reading frame 46, pseudogene)
- CASP1 (caspase 1)
- CCKAR (cholecystokinin A receptor)
- CCL27 (C-C motif chemokine ligand 27)
- CD1C (CD1c molecule)
- CDH8 (cadherin 8)
- CEACAM7 (CEA cell adhesion molecule 7)
- CEND1 (cell cycle exit and neuronal differentiation 1)
- CHI3L1 (chitinase 3 like 1)
- CPEB1 (cytoplasmic polyadenylation element binding protein 1)
- CR1 (complement C3b/C4b receptor 1 (Knops blood group))
- CRISP2 (cysteine rich secretory protein 2)
- CXCL8 (C-X-C motif chemokine ligand 8)
- CYTH4 (cytohesin 4)
- DAAM2 (dishevelled associated activator of morphogenesis 2)
- DAPK2 (death associated protein kinase 2)
- EMC3 (ER membrane protein complex subunit 3)
- EMID1 (EMI domain containing 1)
- ERC2-IT1 (ERC2 intronic transcript 1)
- FGFR2 (fibroblast growth factor receptor 2)
- GRIK5 (glutamate ionotropic receptor kainate type subunit 5)
- HNRNPD (heterogeneous nuclear ribonucleoprotein D)
- HOXD11 (homeobox D11)
- IL12A (interleukin 12A)
- IL1R2 (interleukin 1 receptor type 2)
- INSL4 (insulin like 4)
- ITGA3 (integrin subunit alpha 3)
- ITGB8 (integrin subunit beta 8)
- KCNIP2 (potassium voltage-gated channel interacting protein 2)
- KHK (ketohexokinase)
- KIR2DS1 (killer cell immunoglobulin like receptor, two Ig domains and short cytoplasmic tail 1)
- LMTK1 (lemur tail kinase 1)
- LOXL2 (lysyl oxidase like 2)
- LRCH4 (leucine rich repeats and calponin homology domain containing 4)
- MAPK8IP1 (mitogen-activated protein kinase 8 interacting protein 1)
- NEK1 (NIMA related kinase 1)
- NEK9 (NIMA related kinase 9)
- NEURL1 (neuralized E3 ubiquitin protein ligase 1)
- NPY6RP (neuropeptide Y receptor Y6, pseudogene)
- NRP1 (neuropilin 1)
- NRP2 (neuropilin 2)
- NUDCD3 (NudC domain containing 3)
- NXF2 (nuclear RNA export factor 2)
- ODAD2 (outer dynein arm docking complex subunit 2)
- PBXIP1 (PBX homeobox interacting protein 1)
- PCK1 (phosphoenolpyruvate carboxykinase 1)
- PDAP1 (PDGFA associated protein 1)
- PDE5A (phosphodiesterase 5A)
- PLVAP (plasmalemma vesicle associated protein)
- POM121L2 (POM121 transmembrane nucleoporin like 2)
- POU2F2 (POU class 2 homeobox 2)
- PPP1R37 (protein phosphatase 1 regulatory subunit 37)
- PPP2R1B (protein phosphatase 2 scaffold subunit Abeta)
- PRAMEF11 (PRAME family member 11)
- PRKG2 (protein kinase cGMP-dependent 2)
- PSCA (prostate stem cell antigen)
- PTPRM (protein tyrosine phosphatase receptor type M)
- RAB6A (RAB6A, member RAS oncogene family)
- RB1 (RB transcriptional corepressor 1)
- RBFOX1 (RNA binding fox-1 homolog 1)
- RGS12 (regulator of G protein signaling 12)
- RNF126P1 (ring finger protein 126 pseudogene 1)
- RPL7 (ribosomal protein L7)
- RPS4Y1 (ribosomal protein S4 Y-linked 1)
- SAA3P (serum amyloid A3, pseudogene)
- SCN1B (sodium voltage-gated channel beta subunit 1)
- SEMA3B (semaphorin 3B)
- SIGLEC8 (sialic acid binding Ig like lectin 8)
- SLC14A2 (solute carrier family 14 member 2)
- SLC24A1 (solute carrier family 24 member 1)
- SSX1 (SSX family member 1)
- TAL1 (TAL bHLH transcription factor 1, erythroid differentiation factor)
- TCF12 (transcription factor 12)
- TFEB (transcription factor EB)
- TLX2 (T cell leukemia homeobox 2)
- TMPRSS4 (transmembrane serine protease 4)
- TOX3 (TOX high mobility group box family member 3)
- TREM1 (triggering receptor expressed on myeloid cells 1)
- VIPR2 (vasoactive intestinal peptide receptor 2)
- ZFP64 (ZFP64 zinc finger protein)
- ZNF391 (zinc finger protein 391)
- ZNF484 (zinc finger protein 484)
- ZSWIM1 (zinc finger SWIM-type containing 1)

Decreased expression (97):
AFAP1, DPY19L1P1, FADS2, WDR76, TEP1, VLDLR, CHST10, KCTD7, PREX2, SLC35C1, CENPQ, NPIPB15, TESK1, CST6, CPSF7, FLCN, OVOL1, PBLD, C14orf93, PTPRS, IFI6, SP1, SLC6A14, ACSL4, NFKBIL1,
SMARCD3, B9D2, CAMK1, GINS4, TRIM16, SRD5A3, HAMP, MRPL44, ADAP2, MDM4, TMEM38B, TSGA10, KPTN, DOC2A, ZNF286A, CLSPN, IDI2-AS1, MGC12488, PLA2G3, CCDC85C, RPL23AP32, PCDHGB5, TM7SF3, SEMA4D, ARC,
THRAP3, CCP110, FAM204A, CCT6B, ALS2CL, LZTS3, RASSF8, LY6G6C, TMA16, MRPS18C, ST3GAL5, VEZT, FER, CCZ1B, TMEM242, SMG1, EMSY, TLR5, ZNF365, ZNF219, OR2F1, TUBA3C, HIRA, PER3, MYL12A,
ZNF652, DEF6, LGALS4, ZNF37BP, CYP26A1, PAIP2B, EGFL7, GUSBP3, RHOBTB2, GID4, CRY2, QSER1, ACTG2, BAHD1, LIG3, HOXA4, ACADSB, STAG3L4, RPGR, RSPH14, TOP6BL, H4C6

Gene list: 6-benzylaminopurine-4748
